SDC4
Homo sapiens, Harmonizome dataset CM4AI KOLF21J CRISPRi Gene Perturbation Atlas

syndecan 4. The protein encoded by this gene is a transmembrane (type I) heparan sulfate proteoglycan that functions as a receptor in intracellular signaling. The encoded protein is found as a homodimer and is a member of the syndecan proteoglycan family. This gene is found on chromosome 20, while a pseudogene has been found on chromosome 22. [provided by RefSeq, Jul 2008] (NCBI Entrez Gene Database, 6385)

Set type: gene perturbation
Association: gene-gene perturbation associations by differential expression of gene A following perturbation of gene B
Measurement: gene expression by RNA-seq

Increased expression (226):
BIRC3, P2RX7, SCGN, LOC124905976, CLDN34, HSPB6, BTNL9, CXCR4, MS4A5, WDFY4, ABCA12, FUT3, NFAM1, NME5, SLC25A44, MMP12, MISP, HTR4, CRB1, TSKS, CFAP47, CHTF8, MAP3K4-AS1, RGS8, CD163,
SPATA46, GLUD2, DPEP2, SPMIP8, CASP5, PCDHGB3, RTL5, AKR7L, CABCOCO1, OASL, GNLY, CD1C, DNAI7, PRICKLE4, SCGB3A1, PGAM4, FGL1, PEAR1, LITAFD, GPR22, TAL1, GIMAP4, CXCL2, PIGP, CPSF4,
CLEC5A, SPINK14, GPR21, KCNMB1, CIITA, TEX53, TMEM100, GJB1, CEP295NL, SPATA31G1, FNDC7, TLX3, TINF2, KRT26, HMGCLL1, CEACAM6, TMIGD1, GDF3, VCX3A, CCR9, CDK5R2, SCEL, PRR18, ROPN1L, KL,
GATA3, C15orf62, OTOR, ADRB1, RDH8, WNT16, C10orf53, DOK7, OR51M1, GCSAM, CREB3L3, CFAP45, SPDYE6, P2RY2, SQOR, PDILT, HNF4A, TSSK4, H1-6, OR5P3, PVRIG, H2BC1, PTGDR2, C3AR1, TLR6,
PDE4D, DMBX1, TMCO2, PTP4A1, LDHAL6B, WNT11, HTD2, SLC7A4, C18orf63, CDC20B, EFCAB3, HCRT, C11orf91, RNASE11, ZNF627, PSKH2, ALDH3B1, FAM8A1, AKR1B15, PRKACB, SP100, POU3F2, C9orf57, DBX2, DNAJC22,
APOF, GP1BB, A3GALT2, LRRC46, GABRR1, PCDHGA2, PGR, HTR2A, KCTD13, SLN, TSPAN19, POU4F1, WWOX, FOXN1, CCDC170, DLX3, TSPYL6, ANKRD53, LMOD3, MUC13, CHI3L1, GRIN3A, FBXO47, TRAPPC1, MSRA,
SPEF2, CRYBA1, MSMB, CORO6, SPAG8, RNASE9, PSD2, PITX3, ISLR2, TGM5, SLX1A, OR6B1, CD109, CDC26, NLRP1, FRMPD1, CLCNKA, RHAG, MRC1, UBE2NL, C21orf140, CD80, MTCL1, BIN2, CEP57,
AIPL1, CSNK2A3, MEIG1, DKK2, CYBC1, TRPV3, SPATA1, EML5, PET100, PMEL, KLK4, PAQR3, COX20, TRIM38, KCNMB4, EYA2, GMEB2, RNF149, LPAR1, SYNGAP1, CABLES2, TNRC6B, PPM1E, GNG11, MSL2,
MYADM, PAXBP1, ZNF684, CDC50A, ICA1L, AFG3L2, LONRF2, LDB3, TCEAL8, MITF, SNRPA, CYTH3, RAB13, CERS2, FHIP2A, ABI3BP, MED15, DUSP12, GRB14, NCAPH, IGF2R, BACC1, GOLT1A, DHX29, ARHGEF9,
SCGB3A2

Decreased expression (100):
AKAP5, NEFH, ZNF282, BANP, ADORA1, C2orf72, SEMA7A, SPATA20, THEM4, NHEJ1, GALNT7, SLC22A4, ABHD13, MOGAT1, SVEP1, SULT1A2, YLPM1, TMEM204, PDHB, PPP2R5B, RBM20, SCD5, SSC5D, METTL27, RTL4,
GBA1, FOXL2NB, H2BC11, MSH6, PIAS2, ABHD17B, ARHGAP21, FMR1, GPC3, ZNF641, SCRG1, AZU1, CCDC183, SLITRK3, PRKAA1, SNAPC4, NCKAP5, AKAP3, APC2, KCNB1, SDC4, DBP, TSEN2, ZNF652, KCTD21,
C20orf203, LRIF1, ZNF600, ITCH, PATJ, ERVW-1, TMPRSS11A, ACSL5, OR2A7, ABCA9, LTF, TRPA1, PLAAT4, TRIM65, MED29, TTLL2, WNT4, APOA1, EVC, ADAM12, LAMP3, TECRL, AMIGO1, CASQ1, UBQLNL,
CTAGE9, MINK1, DNAJA2, LGALS9, VSTM2A, MTTP, MIDN, SLC23A1, UFSP1, PTGER1, PRODH, CRIPTO, CIROZ, CCDC38, BNC2, PPIC, PFKL, STX18, TXLNG, YPEL3, ARNT2, LAT2, ART3, PRDM6, TNS3
